Organism: Homo sapiens
Source: CM4AI KOLF21J CRISPRi Gene Perturbation Atlas, Harmonizome

Up-regulated genes (216):
RGS8, POU4F1, VNN1, NYAP2, VCX, CST4, B4GALNT1, HEXD, GNG7, CD19, OR52I2, ALDOB, TNPO2, SLC23A3, PADI4, WWOX, BHLHE40, SCYL3, FBH1, MGP, CYFIP1, OTOS, RHEX, CLDN14, MUC17,
STBD1, ACTG2, FHOD3, SOHLH1, SLC6A3, VAX2, PPBP, NRN1, SCNN1B, OTOF, ALDH8A1, UTS2, CD274, ODAPH, FASTKD5, LY96, SLC6A13, GP2, SPECC1, STPG3, CERS6, ZC3H11D, BCL2A1, GREM1, NEFM,
CLCNKB, MSX2, ARR3, REM1, TMEM62, LITAF, TAF4B, CATSPER3, CABP4, LBX2, TNFRSF13B, BOLA2, TMEM71, NPNT, HSD3B1, GOLGA8R, CPB1, CD163, CCL27, CPSF4L, MUC20, LY6K, CPLX1, RANBP3L, MPO,
ZNF460, GK3, CCR1, ALOX5, MAGEB3, TMEM255B, PTGFR, SNAPC3, C1orf185, ZNF865, TBX10, ACKR5, CLEC1A, TXNRD3, TMEM235, PKDREJ, ACYP2, CACNG3, PIERCE2, AMBN, CDH23, AGXT2, WASF3, PTH, SRPX2,
LRIT3, FAR1, WDR97, OR8D4, POLDIP2, SIAH3, OR52N5, FOXN4, KRT7, EIF2S3B, PRRT1B, CCL15, SPATA31G1, ZACN, TG, DUSP28, TMED3, CPAP, GML, ABTB2, GCNT2, LACRT, TUFT1, LATS1, CBLN3,
WDR87, CTAGE9, GABRR1, HMGCS2, DCST1, FAM90A11, GOLGA6A, CENPX, LRWD1, SLC35G6, MAGEA4, CDCP2, OR52P1, EXD2, USP50, IL22RA1, LPAR5, OR11G2, ZMYM2, CTNND2, THEMIS, MAEL, EPS8L1, ARPP21, TMEM31,
ADGRL4, C1QTNF2, KCNA6, ADPRM, OR52E4, TNK2, HIBADH, WNT16, NT5C1A, ZNF648, SCGB1A1, WDR64, IGF2, GFI1, CHRD, PCDHGA9, PNPLA1, ADAMTS9, SMIM35, TCEAL9, FGL2, GUCY1A1, NR5A2, SYT15, KAZALD1,
SLC30A4, GDF10, MRPS21, ABL2, ARMCX5-GPRASP2, MS4A7, CAPSL, ANKRD62, NPIPA8, RLBP1, ARRB1, JAG1, CYSLTR1, TSPAN32, ARFGEF1, ADM, PTPN20, SLC38A8, ROPN1B, KCNG2, TRAM1L1, NUP205, OCSTAMP, TRIM55, NLRP8,
PCDHGA2, ADRB1, CD244, RAD9A, RNF133, ANKRD30B, KANK1, ISLR2, HOATZ, C20orf204, UVSSA, OAS1, GRM6, RNF138, GRAP2, TAS2R43

Silenced gene: MBP
